# butyl hydroxybenzoate-3069

Organism: Homo sapiens
Source: Harmonizome dataset CMAP Signatures of Differentially Expressed Genes for Small Molecules
Set type: small molecule perturbation
Association: gene-small molecule associations by differential expression of gene following small molecule perturbation
Measurement: gene expression by microarray

Increased expression (98):
ABCG1 ABHD2 ADGRE1 AEN AIPL1 ALK ALOX5 AMPH ANG ATP2B4 BAIAP2 BLZF1 C11orf16 C4BPA CADM3 CAT CCN3 CD1A CD44 CD47 CEACAM5 CHN2 CNNM2 COL6A1 DAB2
DHODH DLC1 DNAJB9 DPY19L1 DUSP26 ESRP2 FADS3 FGFBP1 FOSL2 FRMD4B GABBR2 GATA4 GGA1 GJA9 HLA-DOA HRH4 HYOU1 IL2RB KIAA0513 KIF1C KLHL36 KLRD1 KRT18 LRCH4 LRRC20
LTBP1 MAP4 MAST2 MLLT10 MPZL1 MUL1 MYL4 MYO9B NCKIPSD NF2 NNAT NPRL3 NR6A1 PAPPA PDE8B PLEKHS1 PMS2P3 PPIL2 PRKAA1 PRKCA RAD52 RAPGEF2 RDH5 RMND5B SARM1
SDC1 SEC24D SEL1L SGMS1 SLC25A30 SNHG14 STARD13 STX2 TAF1C THTPA TK2 TRAF4 TSC2 TSGA10 TULP2 USP22 XDH XRCC3 ZNF155 ZNF235 ZNF668 ZNF76 ZSCAN12

Decreased expression (99):
SKIC2, SURF2, LILRA6, FKBP9, DDX54, PIM2, KIAA0319L, CCDC9, TIMP2, MEFV, TUBG2, VPS33A, DNAL4, SLC25A22, A1CF, PMFBP1, TSC22D4, POMGNT1, HLA-DMB, DGKG, ANXA2P3, CORT, CTNNBIP1, RND1, GABRA4,
MLPH, DNMT3B, PERP, PGGT1B, NUPR1, STAG3L4, MYBL1, PSG4, PAK1, RPP25, RRP9, C1orf35, YJU2, EFHD2, SLC12A9, RPS6KA4, IL24, DNM1, TRHDE, GTF2A1, SLC3A1, ENTPD6, HROB, POU5F1B, PDPR,
EMD, DEAF1, MTCP1, FGF9, COLQ, ART1, NTHL1, CHRNA10, TAF13, S1PR4, MB, EXOSC1, RHOBTB1, CLCN5, SPINT1, H2AC18, SLC44A1, ZFHX2, ZHX2, HYAL2, CES3, GDAP1, CEP170B, TBXAS1, TMEM120B,
TMEM140, H1-5, FBXW4P1, RHOF, RPL23AP32, PLS1, QTRT1, ARRB1, ASPN, LRPAP1, TUBB2A, RAC3, PKIG, ARID5A, HCAR3, NAG18, RAB3IL1, GSTA4, MYL5, CIDEC, KCNMB1, TGFBR3, CNPPD1, SPON2
